Set: Piroxicam_COLO 205
Species: Homo sapiens
Database: Harmonizome dataset Tahoe Therapeutics Tahoe 100M Perturbation Atlas
Description: Piroxicam perturbation in COLO 205 cell line (Tahoe Therapeutics)
Set type: drug perturbation
Association: gene-drug perturbation associations by differential expression of gene following drug perturbation
Measurement: gene expression by RNA-seq

Increased expression (100):
VEGFA, TSC22D1, MLPH, MYH9, B4GALT5, MKI67, RNF43, SEC61A1, ARRDC3, BHLHE40, SREBF2, SRRM2, FAT1, HLA-B, SF3B1, NRIP1, PADI1, SHB, H1-0, OARD1, PRRC2C, TMPRSS4, CST3, DHRS3, ARHGEF10L,
EIF4B, EIF4H, LRP5, NCOR2, ATP2C2, PRELID2, SPRED2, EHF, PACSIN2, PTPRF, RAPGEF1, MATR3, ARAP1, HPCAL1, SPRED1, OGA, LMTK2, SLC37A1, ZNF160, ERRFI1, TSPYL2, MACF1, EFHD2, NFE2L1, TPR,
HIVEP3, CLDN4, PRPF8, HIF1A, MINK1, OS9, MAN1A1, UBAP2L, BNIP3L, TMED2, ARFGAP1, BRD9, PHC3, OGT, DNM2, AHDC1, AOPEP, SMAD3, ARGLU1, HNRNPUL1, PRRC2B, CD68, SUPT5H, ZNF841, CENPF,
PPP1R15A, MYO5B, HNRNPL, ATP10B, CTTN, FEM1C, RBCK1, SET, SNRNP200, ZBTB7A, SH3BP2, CIZ1, PLXNB2, USPL1, LDHA, RB1CC1, TCF25, USP47, PHC2, SELENOF, CREB3L2, QRICH1, KCNK1, BAZ2A, NKD1

Decreased expression (100):
EPSTI1, LMO7, PERP, TPT1, GCLC, PARP14, ANXA2, LYZ, EGR1, RNF213, EZR, DNAJC15, RIGI, BTBD9, SYNE2, SP100, MX1, HSPA5, MACC1, STAT1, ERBIN, N4BP2L2, GMDS, PLSCR1, EPS8,
INTS6, ZBTB20, NDRG1, EGLN3, DDX60, MX2, AHI1, CANX, NPSR1, ZSWIM6, MYO1E, ZNF292, EIF2AK2, RABGAP1L, STAT3, NT5C3A, SCD, SEC31A, CHST11, IFIT3, EXT1, TJP1, TSHZ2, AREG, STS,
RSAD2, SPAG9, CTNNA1, YWHAZ, VCL, VMP1, UBC, MAML2, XAF1, CATSPERB, ABLIM1, DSCAM, GAPDH, AKAP13, IFIH1, TMC5, MAP7, ERN1, ANKRD10, ARHGAP26, PIBF1, PHACTR4, IGFBP3, ASH1L, LRBA,
PKM, PDIA3, EIF1, IRF1, LOC112694756, HLA-E, ARL6IP1, PLSCR2, ZKSCAN1, ITGA6, LOC102724023, ZMYND8, IFIT2, MCL1, ARHGEF38, OAS2, RBM47, NCOA7, SPDYA, C6orf132, HSP90B1, NAALADL2, SERINC5, DGKH, JUN
